Organism: Homo sapiens
Source: Harmonizome dataset Tahoe Therapeutics Tahoe 100M Perturbation Atlas
Set type: drug perturbation
Association: gene-drug perturbation associations by differential expression of gene following drug perturbation
Measurement: gene expression by RNA-seq

Increased expression (100):
TLE4, ZMIZ1, ZSWIM6, ARIH1, RPL23, PDE10A, PLEKHA5, MCL1, CD55, CDH10, HELZ, NCOR2, TIMP2, SLC2A3, RPS12, NR4A3, VMP1, POLR2A, SEPTIN9, PRKAR1A, HIVEP2, FLNB, SLC16A3, TNRC6C, ZFAND3,
TMTC2, VPS13B, IGF2BP2, TUFT1, PTPRK, GAPDH, SDK1, SPTBN1, IGF1R, THBS1, RPL13A, PTPRE, HNRNPA2B1, HERC4, RNF213, FAM168A, EEF2, HSPA8, FHL2, STRN3, SLC6A6, LAMC1, SPTAN1, FTO, PITPNC1,
CYTH1, WDFY3, WAC, WDR1, FAT1, HOMER1, SSBP3, CTNND1, NFIB, CHD6, MX2, SNAP25, CCNY, PLPP1, CSNK1D, NR4A1, PHLPP1, ADARB1, STXBP4, TRRAP, OGA, RALY, RNASE12, RUNX1, UTY,
YWHAQ, DYNC1H1, SNRNP200, SLC2A13, PACSIN2, DYRK1A, FLNA, MED13L, INTS6, LPGAT1, GLS2, TRA2A, NIPBL, SHB, APLP2, RPL3, PCBP2, LRRC23, PCLO, CCNG2, KHDRBS3, RIMBP2, RABGEF1, DUSP10, COL18A1

Decreased expression (100):
- DDX1 (DEAD-box helicase 1)
- IGF2 (insulin like growth factor 2)
- NRG1 (neuregulin 1)
- AKAP12 (A-kinase anchoring protein 12)
- LSAMP (limbic system associated membrane protein)
- HSP90B1 (heat shock protein 90 beta family member 1)
- PTMA (prothymosin alpha)
- NREP (neuronal regeneration related protein)
- VCL (vinculin)
- CRH (corticotropin releasing hormone)
- COL3A1 (collagen type III alpha 1 chain)
- HSP90AB1 (heat shock protein 90 alpha family class B member 1)
- COL4A5 (collagen type IV alpha 5 chain)
- HSPA5 (heat shock protein family A (Hsp70) member 5)
- NALF1 (NALCN channel auxiliary factor 1)
- PTPRD (protein tyrosine phosphatase receptor type D)
- DLC1 (DLC1 Rho GTPase activating protein)
- VIM (vimentin)
- CPED1 (cadherin like and PC-esterase domain containing 1)
- PTPRM (protein tyrosine phosphatase receptor type M)
- ZBTB20 (zinc finger and BTB domain containing 20)
- SYT1 (synaptotagmin 1)
- RPL19 (ribosomal protein L19)
- BICD1 (BICD cargo adaptor 1)
- MAPK10 (mitogen-activated protein kinase 10)
- RPS6 (ribosomal protein S6)
- GULP1 (GULP PTB domain containing engulfment adaptor 1)
- RAD51B (RAD51 paralog B)
- AHR (aryl hydrocarbon receptor)
- KCNIP4 (potassium voltage-gated channel interacting protein 4)
- DNAH14 (dynein axonemal heavy chain 14)
- IGFBP5 (insulin like growth factor binding protein 5)
- LRP1B (LDL receptor related protein 1B)
- COL1A1 (collagen type I alpha 1 chain)
- ZNF804A (zinc finger protein 804A)
- IGFBP3 (insulin like growth factor binding protein 3)
- ATRX (ATRX chromatin remodeler)
- CADM2 (cell adhesion molecule 2)
- CUX1 (cut like homeobox 1)
- NCAM2 (neural cell adhesion molecule 2)
- DIAPH2 (diaphanous related formin 2)
- RPLP1 (ribosomal protein lateral stalk subunit P1)
- IRF2BP2 (interferon regulatory factor 2 binding protein 2)
- REV3L (REV3 like, DNA directed polymerase zeta catalytic subunit)
- NUCKS1 (nuclear casein kinase and cyclin dependent kinase substrate 1)
- SMARCC1 (SWI/SNF related BAF chromatin remodeling complex subunit C1)
- RBMS3 (RNA binding motif single stranded interacting protein 3)
- NFE2L2 (NFE2 like bZIP transcription factor 2)
- ITGA1 (integrin subunit alpha 1)
- ZFC3H1 (zinc finger C3H1-type containing)
- PCDH15 (protocadherin related 15)
- FNDC3A (fibronectin type III domain containing 3A)
- SOX4 (SRY-box transcription factor 4)
- PTPN13 (protein tyrosine phosphatase non-receptor type 13)
- BMPR2 (bone morphogenetic protein receptor type 2)
- BCAS3 (BCAS3 microtubule associated cell migration factor)
- CENPF (centromere protein F)
- CHD9 (chromodomain helicase DNA binding protein 9)
- SMC4 (structural maintenance of chromosomes 4)
- GREM2 (gremlin 2, DAN family BMP antagonist)
- ROBO1 (roundabout guidance receptor 1)
- B3GALT1 (beta-1,3-galactosyltransferase 1)
- POFUT4 (protein O-fucosyltransferase 4)
- DNM3 (dynamin 3)
- HAND2 (heart and neural crest derivatives expressed 2)
- TOP2A (DNA topoisomerase II alpha)
- ARID5B (AT-rich interaction domain 5B)
- ATXN10 (ataxin 10)
- HIF1A (hypoxia inducible factor 1 subunit alpha)
- PCNX4 (pecanex 4)
- KDM4C (lysine demethylase 4C)
- TRIM24 (tripartite motif containing 24)
- DST (dystonin)
- FNBP1 (formin binding protein 1)
- LPP (LIM domain containing preferred translocation partner in lipoma)
- ACBD6 (acyl-CoA binding domain containing 6)
- CACNB2 (calcium voltage-gated channel auxiliary subunit beta 2)
- MMP16 (matrix metallopeptidase 16)
- P4HA1 (prolyl 4-hydroxylase subunit alpha 1)
- CCDC47 (coiled-coil domain containing 47)
- PACS1 (phosphofurin acidic cluster sorting protein 1)
- MAML2 (mastermind like transcriptional coactivator 2)
- BCAT1 (branched chain amino acid transaminase 1)
- RPS24 (ribosomal protein S24)
- FTL (ferritin light chain)
- CDH13 (cadherin 13)
- RPL18 (ribosomal protein L18)
- EIF4A1 (eukaryotic translation initiation factor 4A1)
- PCDH9 (protocadherin 9)
- IARS1 (isoleucyl-tRNA synthetase 1)
- ADAMTS19 (ADAM metallopeptidase with thrombospondin type 1 motif 19)
- NSD1 (nuclear receptor binding SET domain protein 1)
- SPAG16 (sperm associated antigen 16)
- NPEPPS (aminopeptidase puromycin sensitive)
- FGF14 (fibroblast growth factor 14)
- GMDS (GDP-mannose 4,6-dehydratase)
- RPS5 (ribosomal protein S5)
- ROBO2 (roundabout guidance receptor 2)
- ZNF124 (zinc finger protein 124)
- CACNA2D1 (calcium voltage-gated channel auxiliary subunit alpha2delta 1)

Gene set: Lapatinib ditosylate_CHP-212
Lapatinib ditosylate perturbation in CHP-212 cell line (Tahoe Therapeutics)
